Organism: Homo sapiens
Source: Harmonizome dataset Tahoe Therapeutics Tahoe 100M Perturbation Atlas
Set type: drug perturbation
Association: gene-drug perturbation associations by differential expression of gene following drug perturbation
Measurement: gene expression by RNA-seq

Increased expression (100):
- PDE4D (phosphodiesterase 4D)
- PM20D1 (peptidase M20 domain containing 1)
- AKAP12 (A-kinase anchoring protein 12)
- HSP90AB1 (heat shock protein 90 alpha family class B member 1)
- HSP90B1 (heat shock protein 90 beta family member 1)
- POTEF (POTE ankyrin domain family member F)
- HNRNPC (heterogeneous nuclear ribonucleoprotein C)
- PABPC1 (poly(A) binding protein cytoplasmic 1)
- RBM39 (RNA binding motif protein 39)
- ARIH1 (ariadne RBR E3 ubiquitin protein ligase 1)
- FTH1 (ferritin heavy chain 1)
- ZFAND3 (zinc finger AN1-type containing 3)
- SMOC1 (SPARC related modular calcium binding 1)
- ERRFI1 (ERBB receptor feedback inhibitor 1)
- PLOD2 (procollagen-lysine,2-oxoglutarate 5-dioxygenase 2)
- NFAT5 (nuclear factor of activated T cells 5)
- UBR5 (ubiquitin protein ligase E3 component n-recognin 5)
- TPM3 (tropomyosin 3)
- CCNL1 (cyclin L1)
- PDIA3 (protein disulfide isomerase family A member 3)
- GBE1 (1,4-alpha-glucan branching enzyme 1)
- COPA (coat protein complex I subunit alpha)
- HIVEP2 (HIVEP zinc finger 2)
- FGB (fibrinogen beta chain)
- TRA2A (transformer 2 alpha homolog)
- ZSWIM6 (zinc finger SWIM-type containing 6)
- WAC (WW domain containing adaptor with coiled-coil)
- GPRC5A (G protein-coupled receptor class C group 5 member A)
- RNF145 (ring finger protein 145)
- PSMD14 (proteasome 26S subunit, non-ATPase 14)
- PCBP2 (poly(rC) binding protein 2)
- CNOT1 (CCR4-NOT transcription complex subunit 1)
- HNRNPA2B1 (heterogeneous nuclear ribonucleoprotein A2/B1)
- KIF5B (kinesin family member 5B)
- GLS2 (glutaminase 2)
- MCL1 (MCL1 apoptosis regulator, BCL2 family member)
- PPP3CA (protein phosphatase 3 catalytic subunit alpha)
- RBM25 (RNA binding motif protein 25)
- PDLIM5 (PDZ and LIM domain 5)
- KTN1 (kinectin 1)
- PDIA6 (protein disulfide isomerase family A member 6)
- SLC38A2 (solute carrier family 38 member 2)
- MKLN1 (muskelin 1)
- TFG (trafficking from ER to golgi regulator)
- NR4A2 (nuclear receptor subfamily 4 group A member 2)
- WDR43 (WD repeat domain 43)
- ZNF207 (zinc finger protein 207)
- TFPI2 (tissue factor pathway inhibitor 2)
- ELL2 (elongation factor for RNA polymerase II 2)
- FNDC3B (fibronectin type III domain containing 3B)
- HERC4 (HECT and RLD domain containing E3 ubiquitin protein ligase 4)
- RPS4Y1 (ribosomal protein S4 Y-linked 1)
- YBX1 (Y-box binding protein 1)
- WWOX (WW domain containing oxidoreductase)
- DNAJC5 (DnaJ heat shock protein family (Hsp40) member C5)
- PRRC2C (proline rich coiled-coil 2C)
- NPM1 (nucleophosmin 1)
- KMT2E (lysine methyltransferase 2E (inactive))
- BRD2 (bromodomain containing 2)
- CALR (calreticulin)
- RICTOR (RPTOR independent companion of MTOR complex 2)
- CHD1 (chromodomain helicase DNA binding protein 1)
- PUM1 (pumilio RNA binding family member 1)
- AKAP13 (A-kinase anchoring protein 13)
- PUM2 (pumilio RNA binding family member 2)
- CRIM1 (cysteine rich transmembrane BMP regulator 1)
- NOP58 (NOP58 ribonucleoprotein)
- FOS (Fos proto-oncogene, AP-1 transcription factor subunit)
- PARD3 (par-3 family cell polarity regulator)
- NUP58 (nucleoporin 58)
- BCLAF1 (BCL2 associated transcription factor 1)
- MLLT10 (MLLT10 histone lysine methyltransferase DOT1L cofactor)
- HSP90AA1 (heat shock protein 90 alpha family class A member 1)
- ABL2 (ABL proto-oncogene 2, non-receptor tyrosine kinase)
- YBX3 (Y-box binding protein 3)
- UGCG (UDP-glucose ceramide glucosyltransferase)
- VEZT (vezatin, adherens junctions transmembrane protein)
- CYP24A1 (cytochrome P450 family 24 subfamily A member 1)
- ZNF292 (zinc finger protein 292)
- MORF4L2 (mortality factor 4 like 2)
- ALCAM (activated leukocyte cell adhesion molecule)
- SIPA1L1 (signal induced proliferation associated 1 like 1)
- SFPQ (splicing factor proline and glutamine rich)
- GOLGA4 (golgin A4)
- APLP2 (amyloid beta precursor like protein 2)
- PTP4A1 (protein tyrosine phosphatase 4A1)
- SRP54 (signal recognition particle 54)
- FXR1 (FMR1 autosomal homolog 1)
- DSCAM (DS cell adhesion molecule)
- RCOR1 (REST corepressor 1)
- HELZ (helicase with zinc finger)
- CSNK1A1 (casein kinase 1 alpha 1)
- UBA6 (ubiquitin like modifier activating enzyme 6)
- FTO (FTO alpha-ketoglutarate dependent dioxygenase)
- AHR (aryl hydrocarbon receptor)
- SPAG9 (sperm associated antigen 9)
- RAB1A (RAB1A, member RAS oncogene family)
- BTAF1 (B-TFIID TATA-box binding protein associated factor 1)
- FNBP1L (formin binding protein 1 like)
- HSPA9 (heat shock protein family A (Hsp70) member 9)

Decreased expression (100):
- MT2A (metallothionein 2A)
- VIM (vimentin)
- CYP1B1 (cytochrome P450 family 1 subfamily B member 1)
- TMSB10 (thymosin beta 10)
- GRAMD1B (GRAM domain containing 1B)
- GAPDH (glyceraldehyde-3-phosphate dehydrogenase)
- BICC1 (BicC family RNA binding protein 1)
- IER3 (immediate early response 3)
- THSD4 (thrombospondin type 1 domain containing 4)
- PITPNC1 (phosphatidylinositol transfer protein cytoplasmic 1)
- ACTG1 (actin gamma 1)
- CAVIN1 (caveolae associated protein 1)
- HDAC9 (histone deacetylase 9)
- CMIP (c-Maf inducing protein)
- MTHFD1L (methylenetetrahydrofolate dehydrogenase (NADP+ dependent) 1 like)
- TXNRD1 (thioredoxin reductase 1)
- FLNB (filamin B)
- TPT1 (tumor protein, translationally-controlled 1)
- ANGPTL4 (angiopoietin like 4)
- BABAM2 (BRISC and BRCA1 A complex member 2)
- PYGL (glycogen phosphorylase L)
- EGFR (epidermal growth factor receptor)
- STC1 (stanniocalcin 1)
- SOX4 (SRY-box transcription factor 4)
- ZMYND8 (zinc finger MYND-type containing 8)
- NQO1 (NAD(P)H quinone dehydrogenase 1)
- ARPC2 (actin related protein 2/3 complex subunit 2)
- AGO2 (argonaute RISC catalytic component 2)
- TRIO (trio Rho guanine nucleotide exchange factor)
- ARHGEF28 (Rho guanine nucleotide exchange factor 28)
- TPM4 (tropomyosin 4)
- ZFHX3 (zinc finger homeobox 3)
- SVIL (supervillin)
- EGR1 (early growth response 1)
- SLC25A37 (solute carrier family 25 member 37)
- SEMA4B (semaphorin 4B)
- COXFA4L3 (cytochrome c oxidase associated subunit FA4L3)
- DGKD (diacylglycerol kinase delta)
- STC2 (stanniocalcin 2)
- VDAC1 (voltage dependent anion channel 1)
- CXCL8 (C-X-C motif chemokine ligand 8)
- OSMR (oncostatin M receptor)
- CSGALNACT1 (chondroitin sulfate N-acetylgalactosaminyltransferase 1)
- RPL36 (ribosomal protein L36)
- SEPTIN10 (septin 10)
- PTPRF (protein tyrosine phosphatase receptor type F)
- ACTN1 (actinin alpha 1)
- TM4SF1 (transmembrane 4 L six family member 1)
- NPC1 (NPC intracellular cholesterol transporter 1)
- IGF1R (insulin like growth factor 1 receptor)
- FOXP1 (forkhead box P1)
- NTN4 (netrin 4)
- ARL6IP1 (ARL6 interacting reticulophagy regulator 1)
- SCD (stearoyl-CoA desaturase)
- KIFC3 (kinesin family member C3)
- CD44 (CD44 molecule (IN blood group))
- SQSTM1 (sequestosome 1)
- PTMA (prothymosin alpha)
- ATG7 (autophagy related 7)
- SMAD3 (SMAD family member 3)
- MAML3 (mastermind like transcriptional coactivator 3)
- KCNMA1 (potassium calcium-activated channel subfamily M alpha 1)
- NAV3 (neuron navigator 3)
- AK1 (adenylate kinase 1)
- SPG7 (SPG7 matrix AAA peptidase subunit, paraplegin)
- EFNA5 (ephrin A5)
- FTL (ferritin light chain)
- RIN2 (Ras and Rab interactor 2)
- DNMBP (dynamin binding protein)
- RPS3 (ribosomal protein S3)
- RPS27A (ribosomal protein S27a)
- NCEH1 (neutral cholesterol ester hydrolase 1)
- GNB1 (G protein subunit beta 1)
- ASAP2 (ArfGAP with SH3 domain, ankyrin repeat and PH domain 2)
- RPL31 (ribosomal protein L31)
- CAP1 (cyclase associated actin cytoskeleton regulatory protein 1)
- MYL12A (myosin light chain 12A)
- DOCK4 (dedicator of cytokinesis 4)
- IGFBP4 (insulin like growth factor binding protein 4)
- SLC35F3 (solute carrier family 35 member F3)
- CUX1 (cut like homeobox 1)
- DHRSX (dehydrogenase/reductase X-linked)
- LARP1 (La ribonucleoprotein 1, translational regulator)
- CFLAR (CASP8 and FADD like apoptosis regulator)
- DPYSL2 (dihydropyrimidinase like 2)
- LOC112694756 (uncharaterized LOC112694756)
- ASAP1 (ArfGAP with SH3 domain, ankyrin repeat and PH domain 1)
- ZBTB20 (zinc finger and BTB domain containing 20)
- ATXN3 (ataxin 3)
- CHD9 (chromodomain helicase DNA binding protein 9)
- RPS8 (ribosomal protein S8)
- HMOX1 (heme oxygenase 1)
- TMEM131 (transmembrane protein 131)
- NEBL (nebulette)
- SRGAP1 (SLIT-ROBO Rho GTPase activating protein 1)
- KAZN (kazrin, periplakin interacting protein)
- SSH2 (slingshot protein phosphatase 2)
- DOCK5 (dedicator of cytokinesis 5)
- RHOA (ras homolog family member A)
- CRK (CRK proto-oncogene, adaptor protein)

Gene list: Berberine (chloride hydrate)_NCI-H2030
Berberine (chloride hydrate) perturbation in NCI-H2030 cell line (Tahoe Therapeutics)
